Set: CPC013 HEPG2 6H-BRD-A32214171-10.0
Species: Homo sapiens
Database: Enrichr library LINCS L1000 Chem Pert
Set type: genes differentially expressed after treatment with a drug or compound
Resource: https://clue.io/

Up-regulated or higher (82):
- PTPRF (protein tyrosine phosphatase receptor type F)
- PAN2 (poly(A) specific ribonuclease subunit PAN2)
- CPNE6 (copine 6)
- ALDH3A1 (aldehyde dehydrogenase 3 family member A1)
- BAHD1 (bromo adjacent homology domain containing 1)
- BAIAP2 (BAR/IMD domain containing adaptor protein 2)
- CPS1-IT1 (CPS1 intronic transcript 1)
- BCR (BCR activator of RhoGEF and GTPase)
- LDB3 (LIM domain binding 3)
- APEH (acylaminoacyl-peptide hydrolase)
- LAP3 (leucine aminopeptidase 3)
- MAIP1 (matrix AAA peptidase interacting protein 1)
- CACNG5 (calcium voltage-gated channel auxiliary subunit gamma 5)
- DERA (deoxyribose-phosphate aldolase)
- UTP14A (UTP14A small subunit processome component)
- IL13RA1 (interleukin 13 receptor subunit alpha 1)
- TRIM13 (tripartite motif containing 13)
- ANGPTL2 (angiopoietin like 2)
- CCL25 (C-C motif chemokine ligand 25)
- CDH3 (cadherin 3)
- CDHR1 (cadherin related family member 1)
- PYGL (glycogen phosphorylase L)
- BCLAF1 (BCL2 associated transcription factor 1)
- AASS (aminoadipate-semialdehyde synthase)
- STMN1 (stathmin 1)
- ATP2C1 (ATPase secretory pathway Ca2+ transporting 1)
- COL10A1 (collagen type X alpha 1 chain)
- HSD17B11 (hydroxysteroid 17-beta dehydrogenase 11)
- SYNGR3 (synaptogyrin 3)
- ATP2B1 (ATPase plasma membrane Ca2+ transporting 1)
- ARHGAP33 (Rho GTPase activating protein 33)
- ASRGL1 (asparaginase and isoaspartyl peptidase 1)
- PTK2B (protein tyrosine kinase 2 beta)
- CD33 (CD33 molecule)
- ABAT (4-aminobutyrate aminotransferase)
- JPT2 (Jupiter microtubule associated homolog 2)
- CCDC59 (coiled-coil domain containing 59)
- CACNG4 (calcium voltage-gated channel auxiliary subunit gamma 4)
- ARHGAP35 (Rho GTPase activating protein 35)
- GPD2 (glycerol-3-phosphate dehydrogenase 2)
- CD244 (CD244 molecule)
- CROCC (ciliary rootlet coiled-coil, rootletin)
- ABCA5 (ATP binding cassette subfamily A member 5)
- AP3D1 (adaptor related protein complex 3 subunit delta 1)
- CDC40 (cell division cycle 40)
- NUSAP1 (nucleolar and spindle associated protein 1)
- HNF4G (hepatocyte nuclear factor 4 gamma)
- SLC5A6 (solute carrier family 5 member 6)
- RAC2 (Rac family small GTPase 2)
- AKR1B1 (aldo-keto reductase family 1 member B)
- MVB12B (multivesicular body subunit 12B)
- PGRMC1 (progesterone receptor membrane component 1)
- ERLIN1 (ER lipid raft associated 1)
- ABCA1 (ATP binding cassette subfamily A member 1)
- CREB1 (cAMP responsive element binding protein 1)
- CENPN (centromere protein N)
- SMNDC1 (survival motor neuron domain containing 1)
- PRCP (prolylcarboxypeptidase)
- ALDOB (aldolase, fructose-bisphosphate B)
- DPYSL3 (dihydropyrimidinase like 3)
- DPM2 (dolichyl-phosphate mannosyltransferase subunit 2, regulatory)
- HEBP1 (heme binding protein 1)
- ACSBG1 (acyl-CoA synthetase bubblegum family member 1)
- SH3BP5 (SH3 domain binding protein 5)
- DHRS12 (dehydrogenase/reductase 12)
- ADGRB1 (adhesion G protein-coupled receptor B1)
- H4C4 (H4 clustered histone 4)
- C11orf71 (chromosome 11 open reading frame 71)
- ARL6IP1 (ARL6 interacting reticulophagy regulator 1)
- HEMK1 (HemK methyltransferase 1, mitochondrial release factors N(5)-glutamine)
- EN1 (engrailed homeobox 1)
- GLP2R (glucagon like peptide 2 receptor)
- KIF5C (kinesin family member 5C)
- CARMIL1 (capping protein regulator and myosin 1 linker 1)
- HEY1 (hes related family bHLH transcription factor with YRPW motif 1)
- FAM149B1 (family with sequence similarity 149 member B1)
- HLTF (helicase like transcription factor)
- HOMER2 (homer scaffold protein 2)
- ERAP1 (endoplasmic reticulum aminopeptidase 1)
- ATP11A (ATPase phospholipid transporting 11A)
- ADH5 (alcohol dehydrogenase 5 (class III), chi polypeptide)
- CENPS (centromere protein S)

Down-regulated or lower (56):
- ALDOA (aldolase, fructose-bisphosphate A)
- ITGB4 (integrin subunit beta 4)
- MTMR8 (myotubularin related protein 8)
- CDC16 (cell division cycle 16)
- KYAT3 (kynurenine aminotransferase 3)
- GALR2 (galanin receptor 2)
- RELB (RELB proto-oncogene, NF-kB subunit)
- TDRD3 (tudor domain containing 3)
- CDO1 (cysteine dioxygenase type 1)
- AP3S2 (adaptor related protein complex 3 subunit sigma 2)
- GJB3 (gap junction protein beta 3)
- MELK (maternal embryonic leucine zipper kinase)
- COLGALT2 (collagen beta(1-O)galactosyltransferase 2)
- NR4A3 (nuclear receptor subfamily 4 group A member 3)
- SLC26A1 (solute carrier family 26 member 1)
- DOCK10 (dedicator of cytokinesis 10)
- CD3E (CD3 epsilon subunit of T-cell receptor complex)
- TEAD3 (TEA domain transcription factor 3)
- HSPH1 (heat shock protein family H (Hsp110) member 1)
- DECR2 (2,4-dienoyl-CoA reductase 2)
- PARD3 (par-3 family cell polarity regulator)
- FZD9 (frizzled class receptor 9)
- OPRM1 (opioid receptor mu 1)
- HROB (homologous recombination factor with OB-fold)
- HMOX1 (heme oxygenase 1)
- TMT1A (thiol methyltransferase 1A)
- EML3 (EMAP like 3)
- ABR (ABR activator of RhoGEF and GTPase)
- GINS3 (GINS complex subunit 3)
- CYP2E1 (cytochrome P450 family 2 subfamily E member 1)
- PRUNE1 (prune exopolyphosphatase 1)
- ACTL7A (actin like 7A)
- COPZ1 (coat protein complex I subunit zeta 1)
- CDK16 (cyclin dependent kinase 16)
- PSMD10 (proteasome 26S subunit, non-ATPase 10)
- DBI (diazepam binding inhibitor, acyl-CoA binding protein)
- PPP6R1 (protein phosphatase 6 regulatory subunit 1)
- DAXX (death domain associated protein)
- GOLT1B (golgi transport 1B)
- PPP1R14B (protein phosphatase 1 regulatory inhibitor subunit 14B)
- JAG2 (jagged canonical Notch ligand 2)
- EED (embryonic ectoderm development)
- OGDH (oxoglutarate dehydrogenase)
- ATP6V0A1 (ATPase H+ transporting V0 subunit a1)
- LAMB4 (laminin subunit beta 4)
- GRK6 (G protein-coupled receptor kinase 6)
- CENPC (centromere protein C)
- ACAA2 (acetyl-CoA acyltransferase 2)
- PRMT8 (protein arginine methyltransferase 8)
- MIIP (migration and invasion inhibitory protein)
- RREB1 (ras responsive element binding protein 1)
- FAT1 (FAT atypical cadherin 1)
- ABCC6 (ATP binding cassette subfamily C member 6)
- ALDH9A1 (aldehyde dehydrogenase 9 family member A1)
- CLEC1B (C-type lectin domain family 1 member B)
- SYTL2 (synaptotagmin like 2)
